CPC019 MCF7 24H-BRD-K55827386-10.0
Homo sapiens, Enrichr library LINCS L1000 Chem Pert

Set type: genes differentially expressed after treatment with a drug or compound
Resource: https://clue.io/

Up-regulated or higher (66):
ADAR, ADH5, AHNAK, AHR, AKR1C3, AKT3, ALPG, APAF1, ARHGEF18, ASF1B, ATP6V0A1, BNIP3, BRD3OS, BTD, CACYBP, CAD, CALY, CARMIL1, CCDC144A, CCNA2, CD163, CD40, CD81, CDC20, CEACAM5,
CEP68, CHRNA2, CILP, CLEC1B, CLU, COPS7B, COPS8, DBP, DCK, DDX18, DECR2, DICER1, DPT, DTL, DUSP22, ENSA, ETF1, EYA2, FGFR4, FRMPD4, GAPDH, GHR, GTPBP8, HOXB8, HSP90B1,
IDS, IFNGR1, IGF1R, ING1, MIA2, NR0B1, NR0B2, NRG1, PECR, PLS1, PRKCI, PROM1, RAB14, TBC1D9, USP14, ZNF586

Down-regulated or lower (15):
AMPD1, AMPD2, ATP6V0C, BAIAP3, BECN1, CCDC81, CRB1, DNAAF2, DUSP4, GNAT1, MBNL1, MOG, P2RY13, WASHC3, ZNF862
